Organism: Homo sapiens
Source: Harmonizome dataset Carcinogenome Chemical Perturbation Carcinogenicity Signatures
Set type: small molecule perturbation
Association: gene-small molecule perturbation associations by differential expression of gene following small molecule perturbation
Measurement: gene expression by L1000 assay

Increased expression (25):
DYNLT3, MAP7, P4HTM, ABCC5, ADGRE5, HLA-DMA, PPARG, CARMIL1, ZFP36, NOTCH1, UBE2A, TBP, DYRK3, CHN1, ZNF589, SOCS2, SNX7, SSBP2, ANO1, ABHD4, RRS1, EZH2, SMIM40, KCNK5, ZNF318

Decreased expression (24):
- LDHD (lactate dehydrogenase D)
- GNAS (GNAS complex locus)
- TERF2IP (TERF2 interacting protein)
- CCNB2 (cyclin B2)
- PECR (peroxisomal trans-2-enoyl-CoA reductase)
- NRIP1 (nuclear receptor interacting protein 1)
- ZDHHC6 (zDHHC palmitoyltransferase 6)
- CCNB1 (cyclin B1)
- CD320 (CD320 molecule)
- CCP110 (centriolar coiled-coil protein 110)
- ADI1 (acireductone dioxygenase 1)
- DNAJA3 (DnaJ heat shock protein family (Hsp40) member A3)
- SLC7A5 (solute carrier family 7 member 5)
- TXNDC9 (thioredoxin domain containing 9)
- MRPS16 (mitochondrial ribosomal protein S16)
- IARS2 (isoleucyl-tRNA synthetase 2, mitochondrial)
- CASP7 (caspase 7)
- TLCD3A (TLC domain containing 3A)
- TARBP1 (tRNA guanosine 2 -O-methyltransferase TARBP1)
- YME1L1 (YME1 like 1 ATPase)
- IMPDH1 (inosine monophosphate dehydrogenase 1)
- GABARAPL2 (GABA type A receptor associated protein like 2)
- NR2F6 (nuclear receptor subfamily 2 group F member 6)
- ZNF586 (zinc finger protein 586)

Gene set: CRCGN013_HEPG2_24H:L06
p-nitroaniline 1.24 um perturbation at 24 h in HEPG2 (Carcinogenome)
